Gene list: CPC008 HT29 6H-mls-0454435.0001-10.0
Species: Homo sapiens
Database: Enrichr library LINCS L1000 Chem Pert
Set type: genes differentially expressed after treatment with a drug or compound
Resource: https://clue.io/

Up-regulated or higher (13):
AP1S1, ASPH, BBS4, CDK10, DTNA, ECEL1, ERG28, HAVCR1, KNG1, PKLR, TAF4B, WNT7A, WSB2

Down-regulated or lower (13):
AMDHD2, NOS3, ALPK3, FDFT1, DCAF11, NPRL2, RAC2, NAV2, NTRK2, PSMC6, HEMK1, G3BP2, FAT1
